Gene list: CPC006 PL21 6H-clonidine hydrochloride-10.0
Species: Homo sapiens
Database: Enrichr library LINCS L1000 Chem Pert
Set type: genes differentially expressed after treatment with a drug or compound
Resource: https://clue.io/

Up-regulated or higher (84):
- APAF1 (apoptotic peptidase activating factor 1)
- ATP2B3 (ATPase plasma membrane Ca2+ transporting 3)
- PTPRJ (protein tyrosine phosphatase receptor type J)
- NPRL3 (NPR3 like, GATOR1 complex subunit)
- DLEC1 (DLEC1 cilia and flagella associated protein)
- ADAMTS7 (ADAM metallopeptidase with thrombospondin type 1 motif 7)
- APRT (adenine phosphoribosyltransferase)
- ACAD8 (acyl-CoA dehydrogenase family member 8)
- PLA2G2E (phospholipase A2 group IIE)
- ZNF395 (zinc finger protein 395)
- BEND5 (BEN domain containing 5)
- CCDC40 (coiled-coil domain 40 molecular ruler complex subunit)
- DSP (desmoplakin)
- ZNF83 (zinc finger protein 83)
- DOP1B (DOP1 leucine zipper like protein B)
- IPPK (inositol-pentakisphosphate 2-kinase)
- KNG1 (kininogen 1)
- ALOX5 (arachidonate 5-lipoxygenase)
- EXOSC4 (exosome component 4)
- PPP2R5D (protein phosphatase 2 regulatory subunit B'delta)
- SOS2 (SOS Ras/Rho guanine nucleotide exchange factor 2)
- CCZ1 (CCZ1 vacuolar protein trafficking and biogenesis associated)
- C2CD2L (C2CD2 like)
- PTPN21 (protein tyrosine phosphatase non-receptor type 21)
- MVB12B (multivesicular body subunit 12B)
- PGGT1B (protein geranylgeranyltransferase type I subunit beta)
- DUSP7 (dual specificity phosphatase 7)
- CCT8L2 (chaperonin containing TCP1 subunit 8 like 2)
- ZNF821 (zinc finger protein 821)
- EHBP1 (EH domain binding protein 1)
- PTPRF (protein tyrosine phosphatase receptor type F)
- FBXO9 (F-box protein 9)
- ANAPC5 (anaphase promoting complex subunit 5)
- ANXA9 (annexin A9)
- NR0B2 (nuclear receptor subfamily 0 group B member 2)
- ARF6 (ARF GTPase 6)
- CALCRL (calcitonin receptor like receptor)
- ATP6V0E1 (ATPase H+ transporting V0 subunit e1)
- DPT (dermatopontin)
- KCND3 (potassium voltage-gated channel subfamily D member 3)
- SIGLEC8 (sialic acid binding Ig like lectin 8)
- ITCH (itchy E3 ubiquitin protein ligase)
- OR7A5 (olfactory receptor family 7 subfamily A member 5)
- NR0B1 (nuclear receptor subfamily 0 group B member 1)
- GMFB (glia maturation factor beta)
- CHRNA6 (cholinergic receptor nicotinic alpha 6 subunit)
- CLOCK (clock circadian regulator)
- DNAJC7 (DnaJ heat shock protein family (Hsp40) member C7)
- MPP3 (MAGUK p55 scaffold protein 3)
- AKR1C3 (aldo-keto reductase family 1 member C3)
- ARHGAP19 (Rho GTPase activating protein 19)
- SPICE1 (spindle and centriole associated protein 1)
- CDK18 (cyclin dependent kinase 18)
- WASHC3 (WASH complex subunit 3)
- DYNLT3 (dynein light chain Tctex-type 3)
- LDB3 (LIM domain binding 3)
- RRP1B (ribosomal RNA processing 1B)
- NPY (neuropeptide Y)
- TDP2 (tyrosyl-DNA phosphodiesterase 2)
- CTBP2 (C-terminal binding protein 2)
- FXYD3 (FXYD domain containing ion transport regulator 3)
- INHBE (inhibin subunit beta E)
- ARAP2 (ArfGAP with RhoGAP domain, ankyrin repeat and PH domain 2)
- ALDH9A1 (aldehyde dehydrogenase 9 family member A1)
- DDX31 (DEAD-box helicase 31)
- ARHGAP22 (Rho GTPase activating protein 22)
- GRM1 (glutamate metabotropic receptor 1)
- CCDC33 (coiled-coil domain containing 33)
- HBS1L (HBS1 like translational GTPase)
- ACTL6B (actin like 6B)
- BABAM2 (BRISC and BRCA1 A complex member 2)
- LMX1B (LIM homeobox transcription factor 1 beta)
- CYP2A7 (cytochrome P450 family 2 subfamily A member 7)
- EDC4 (enhancer of mRNA decapping 4)
- BMP7 (bone morphogenetic protein 7)
- PLEKHM1 (pleckstrin homology and RUN domain containing M1)
- ANXA11 (annexin A11)
- CHD3 (chromodomain helicase DNA binding protein 3)
- KLHL27 (kelch like family member 27)
- GATM (glycine amidinotransferase)
- HRH4 (histamine receptor H4)
- IL6ST (interleukin 6 cytokine family signal transducer)
- CFAP45 (cilia and flagella associated protein 45)
- SEC23A (SEC23 homolog A, COPII component)

Down-regulated or lower (81):
- AAK1 (AP2 associated kinase 1)
- ACTB (actin beta)
- ADA (adenosine deaminase)
- ADGRE5 (adhesion G protein-coupled receptor E5)
- ALMS1 (ALMS1 centrosome and basal body associated protein)
- ANAPC13 (anaphase promoting complex subunit 13)
- APEH (acylaminoacyl-peptide hydrolase)
- APMAP (adipocyte plasma membrane associated protein)
- ARHGAP28 (Rho GTPase activating protein 28)
- ARID1A (AT-rich interaction domain 1A)
- ARL4C (ARF like GTPase 4C)
- ARL6IP4 (ARF like GTPase 6 interacting protein 4)
- ASB4 (ankyrin repeat and SOCS box containing 4)
- ASGR2 (asialoglycoprotein receptor 2)
- ATP6V0C (ATPase H+ transporting V0 subunit c)
- ATXN1 (ataxin 1)
- BCL7A (BAF chromatin remodeling complex subunit BCL7A)
- BHMT2 (betaine--homocysteine S-methyltransferase 2)
- BRCA2 (BRCA2 DNA repair associated)
- CAPZA2 (capping actin protein of muscle Z-line subunit alpha 2)
- CCL17 (C-C motif chemokine ligand 17)
- CCNL2 (cyclin L2)
- CD40 (CD40 molecule)
- CD68 (CD68 molecule)
- CDC14B (cell division cycle 14B)
- CNOT6 (CCR4-NOT transcription complex subunit 6)
- COG7 (component of oligomeric golgi complex 7)
- CRIPT (CXXC repeat containing interactor of PDZ3 domain)
- CYB5R4 (cytochrome b5 reductase 4)
- DNAJC9 (DnaJ heat shock protein family (Hsp40) member C9)
- DNTTIP2 (deoxynucleotidyltransferase terminal interacting protein 2)
- DOCK9 (dedicator of cytokinesis 9)
- DOK4 (docking protein 4)
- DRG1 (developmentally regulated GTP binding protein 1)
- DSN1 (DSN1 component of MIS12 kinetochore complex)
- EAF2 (ELL associated factor 2)
- EAPP (E2F associated phosphoprotein)
- EDA (ectodysplasin A)
- EIF4B (eukaryotic translation initiation factor 4B)
- ENPP1 (ectonucleotide pyrophosphatase/phosphodiesterase 1)
- ERGIC3 (ERGIC and golgi 3)
- ERLIN1 (ER lipid raft associated 1)
- FGA (fibrinogen alpha chain)
- FNDC3A (fibronectin type III domain containing 3A)
- GAS2 (growth arrest specific 2)
- GPAA1 (glycosylphosphatidylinositol anchor attachment 1)
- GPR137B (G protein-coupled receptor 137B)
- GPR22 (G protein-coupled receptor 22)
- HCK (HCK proto-oncogene, Src family tyrosine kinase)
- HEMK1 (HemK methyltransferase 1, mitochondrial release factors N(5)-glutamine)
- HLA-DRA (major histocompatibility complex, class II, DR alpha)
- HLF (HLF transcription factor, PAR bZIP family member)
- HSPA1A (heat shock protein family A (Hsp70) member 1A)
- HTR3A (5-hydroxytryptamine receptor 3A)
- ITCH (itchy E3 ubiquitin protein ligase)
- ITPR3 (inositol 1,4,5-trisphosphate receptor type 3)
- LDLRAP1 (low density lipoprotein receptor adaptor protein 1)
- MGRN1 (mahogunin ring finger 1)
- MSX1 (msh homeobox 1)
- NABP1 (nucleic acid binding protein 1)
- NRTN (neurturin)
- PCLAF (PCNA clamp associated factor)
- PLEKHH3 (pleckstrin homology, MyTH4 and FERM domain containing H3)
- PTBP2 (polypyrimidine tract binding protein 2)
- PYGL (glycogen phosphorylase L)
- RAB27A (RAB27A, member RAS oncogene family)
- SGF29 (SAGA complex associated factor 29)
- STX1A (syntaxin 1A)
- SUB1 (SUB1 regulator of transcription)
- TALDO1 (transaldolase 1)
- TBXA2R (thromboxane A2 receptor)
- TCF3 (transcription factor 3)
- UTP25 (UTP25 small subunit processome component)
- ZP2 (zona pellucida glycoprotein 2)
- ZPBP (zona pellucida binding protein)
- ZRSR2 (zinc finger CCCH-type, RNA binding motif and serine/arginine rich 2)
- ZSCAN18 (zinc finger and SCAN domain containing 18)
- ZSCAN2 (zinc finger and SCAN domain containing 2)
- ZSCAN5A (zinc finger and SCAN domain containing 5A)
- ZSWIM1 (zinc finger SWIM-type containing 1)
- ZWILCH (zwilch kinetochore protein)
